Erbb2 Igf1R Raf1 Samples GSE73628 2
Homo sapiens, Enrichr library RNAseq Automatic GEO Signatures Human

Study: GSE73628
Set type: genes differentially expressed between conditions of a GEO RNA-seq study

Up-regulated or higher (250):
SESN2, STC2, PRRC1, SEC22B, TTLL7, SYNE1, WARS1, CHAC1, DNAJC12, SEC63, XRRA1, SELENOK, GCLC, TES, RGS16, EPB41, GZF1, TMEM39A, SEC24D, CBLB, DDIT3, GFPT1, OSBP, PAPPA2, TMED7,
GTPBP2, DAPP1, CRELD2, SLC31A1, FICD, SLC39A14, PIGA, FBXO16, ARF4, CABLES2, MANF, SEC24A, DNAJB9, TUBB3, COPB2, SLC10A7, SLC39A7, TMED7-TICAM2, RAD9A, DERL2, GMPPB, ERLEC1, CBX4, PTX3, WFS1,
IL6, MSTO2P, SDF2L1, NSDHL, LARP1B, SNTB1, KLHDC7B, ANXA6, CDC6, GARS1, NCOA7, UBE2J1, WIPI1, TMED2, SEPTIN5, AGR2, DNAJB11, PDIA6, MPV17L2, MSTO1, STARD4, MTHFD2, HSP90B1, PDE4DIP, ZNF614,
SLC2A10, H2BC15, GOLPH3L, PPP1R15A, KDELR3, IRF1, PELO, PEG3, PDIA4, TIMM17A, MTMR4, MTFR1, ERO1A, ECM2, RPS6KA2, PREB, EIF2AK3, GMPPA, TMEM214, SEC31A, NAMPT, CREB3L2, BLTP3A, IBTK, TSPYL2,
ZFAND1, ATF7IP2, COPG1, ERP44, MCFD2, KCTD14, SLC35B1, LMAN1, CCNP, PPIB, ZNF555, NIBAN1, AKR1A1, GALK2, MESD, DDR2, ALG12, DNAJC3, SLC7A11, COPA, SLC6A9, HDLBP, TMEM41B, FUT3, SURF4,
CCDC149, MOSPD2, SLFN5, CCNO, SETX, MLEC, HYOU1, PRSS16, SSR2, FIBIN, ZSCAN12P1, IGF1R, TULP3, CRELD1, ARMCX3, SLC67A2, ATG13, PDIA5, LYSMD3, EDEM1, MTUS2, SPCS3, MIA2, SLFN11, ATF4,
MAGT1, PJA2, SH3BGR, LOC102724560, HSPA5, SPX, SPP1, AKAP17A, GPT2, HERPUD1, RHOQ, SERP1, SEC11C, TFG, ALDH1L2, ADAMTS4, ESRP1, TMEM125, ERO1B, IL21R, XPOT, ALG5, CDK2AP2, VCP, BHLHA15,
EXPH5, YARS1, SEC13, PCK2, RUBCNL, ERN1, XBP1, IDH1, CTH, ARFGAP3, DERL3, FNDC3A, BCAT1, ATF3, HSPA13, ADM2, ASNS, ATF2, MON1B, NUCB2, TXNDC11, PDIA3, MIS12, AARS1, PGM3,
ZNF165, LAMP3, UGDH, CALR, GDF15, ISOC2, ARHGEF2, KDELR2, GOT1, ROCK1P1, PYCR1, ZNF75D, CMKLR2, CDH15, HID1, SYVN1, SEL1L, RND1, OSTC, LOX, TMEM50B, PLEKHA6, TRIB3, RWDD2A, SOX6,
CYB561, IL1A, CADPS2, AP3D1, SELENOS, ICA1, ICAM1, NANS, SEC23B, HM13, HSD17B4, CCL2, SLC33A1, PSAT1, SOCS3, ATP2A2, MYDGF, RPN1, PRKCZ, PLPP5, P4HB, BRD2, PGM1, TRIM5, GOLGA5

Down-regulated or lower (250):
ABHD3, ABTB1, ABTB2, ACER2, ACHE, ACTBL2, ADAM19, ADCY9, AJAP1, AKAP12, ALDH1A3, ANKRD1, ANOS1, APOBEC3C, AREL1, ASB13, B4GALNT3, BACE2, BAG3, BAIAP2L1, BAMBI, BCAM, BCAS4, BCO2, BCOR,
BID, BMP4, BOC, C3orf52, C5orf46, C8orf33, CABLES1, CACYBP, CALHM5, CAMK2N1, CAST, CASTOR3P, CAV1, CCN3, CCND1, CCNE1, CD59, CDC25B, CDIP1, CDK14, CDSN, CEMIP2, CHML, CHMP7, CHORDC1,
CKS2, CLDN4, COQ8A, CROT, CRYAB, CTSB, CTSC, CXCL6, CYP24A1, CYP27C1, DCBLD1, DEPP1, DFFA, DICER1, DIO2, DKK1, DNAJA1, DNAJA4, DNAJB1, DNER, DNMBP, DPY19L4, DPYSL4, DUSP3, EIF2B1,
EMP1, F2R, FBXO22, FBXO32, FBXO41, FBXO9, FHDC1, FKBP4, FLNC, FMNL3, FRMD8, FURIN, GDF6, GLUL, GM2A, GNPAT, GOLM1, GPN1, GPRC5A, GPRC5B, GSTK1, H2BC8, HDGF, HDHD3, HES2,
HMOX1, HS3ST2, HSD17B11, HSP90AA1, HSPA1A, HSPA1B, HSPA6, HSPA7, HSPA8, HSPB8, HSPD1, HSPE1, HSPH1, IFNAR1, ITSN1, JADE3, JPT1, KLHL21, KLK10, L3MBTL3, LBH, LFNG, LHFPL2, LRRC8A, LSG1,
LYPLA2, MACIR, MAMLD1, MAP2K3, MBP, MCU, ME2, MLLT6, MOAP1, MRPL32, MTMR12, NDN, NDUFA13, NEIL2, NELFCD, NES, NFATC2, NIT2, NR1D2, NR2C1, NSMF, OAZ2, ODAPH, OLFM4, OPN3,
OSBPL1A, OSBPL3, OXTR, PAQR3, PAQR4, PAQR7, PARP12, PCDH9, PCGF3, PDK4, PDZD2, PEX11A, PGGHG, PHF20, PLA2G7, PLSCR4, PLXND1, PMPCA, PMS2, PNKD, PNMA1, POLR2F, PPIF, PRKCD, PRPSAP1,
PSG4, PTGR3, PTPN21, RABEP1, RAD21, RAD23A, RASA3, RBL2, RBM38, RECK, RFLNB, RHOBTB3, RNF123, RP11-722G7.1, RRP1, RRP1B, RTF1, RTL10, S1PR3, SAMM50, SCARA3, SELENOW, SEMA6A, SESN1, SHLD2,
SLC27A4, SLC8B1, SLIT2, SMAGP, SMIM10L2A, SMS, SP6, SPR, SRRM3, STARD13, STAT5B, STMN1, STOM, TBC1D1, TCP1, TCP11L2, TDRP, TEX2, TIMCC, TIMM23, TIMP2, TM4SF1, TMEM169, TMEM229B, TMEM41A,
TMSB15B, TOB1, TOR3A, TRAF3, TRAK1, TRIM8, TSHZ1, TSPAN6, TTYH2, UBASH3B, UBB, UBE2G2, UST, VANGL1, VMA12, WDR5, WNT9A, WWC1, ZBTB44, ZC3HAV1, ZFTA, ZNF600, ZNF737, ZNF761, ZNFX1
